Gene set: 1-Benzylpiperazine 75994 rat GSE68785 sample 3687
Species: Rattus norvegicus
Database: Enrichr library Drug Perturbations from GEO
Study: GSE68785
Set type: genes differentially expressed after treatment with a drug or compound
Resource: http://www.ncbi.nlm.nih.gov/geo/

Up-regulated or higher (266):
Gpnmb, Frmd6, Cstpp1, Ppm1h, Insig1, Cyp51, Tcf19, Cd63, Cacnb4, Mknk2, Sh3bgr, Fads2, Cox6a2, Cib2, Slc25a1, RT1-A3, Ropn1l, Tnk2, Plin3, Stard4, Anxa2, Tmem170b, Sult6b2, Hmgcs1, Nsdhl,
Rasl11b, Slc66a3, Wfdc2, Abcc2, Csrp3, Paox, Acss2, Fcgr2al1, Arpc1b, Mvd, Myo5a, Cdh13, Akap19, Trip13, Tox, Akr1b15, Sdcbp2, Cped1, Prkar1b, Nagk, Nabp1, Atp6v1d, Pygb, Ttc39a, Pter,
Galk2, Bin1, Cgref1, Metrnl, Gucy2c, Dpy19l3, Pnpla3, Sema4a, Bhlhe40, Tm7sf2, Aldoc, Rragd, Aacs, Trip6, Ypel2, LOC100362543, Sh2d4a, Pafah1b3, Dpp7, Mcm4, Hes6, Mcm6, Tecpr1, Dcbld2, Bco1,
Rasd1, Secisbp2l, Pmvk, Homer3, Cxcr4, Skap2, Slc17a3, Srebf1, Tceal9, Snn, Ptrh1, Narf, Bbs7, Arhgap22, Lgals3, Chac1, Slc1a4, Nmrk1, Hmgcr, Cavin3, Sat2, Echdc1, Coxfa4l3, Fads3, Slc15a1,
Fdps, Ttc8, Npc2, Dclre1a, Flcn, Cyp1a1, Gcat, Tex264, Txnrd3, Coprs, Rnpep, Cd68, Rab32, Psph, Clspn, Mthfd2, LOC689723, Thrsp, Asns, Ap3d1, Idi1, Rnh1, Amdhd2, Cdkn3, Saxo6,
Cstb, FAM213A, Serpina3l, Tmem144, Xkr8, Cds1, Phgdh, Avpi1, Esyt2, Tmem97, LOC100363662, Lss, Rhebl1, Tbcc, Bdh2, Gale, Fut1, Gltp, Tedc1, Acat2, Paqr8, Ampd3, Sult1c2a, Entpd2, Cd163,
Msmo1, Slc38a7, Rnf115, Ccdc93, Gnpda1, Dusp18, Gpx2, Fst, Nek5, Cep290, Ddx19a, Scd, Rab30, Ckap2, Ugt2b1, Ly96, Tpd52, Nom1, Gstk1, Eeig2, Anxa5, Tprg1l, Pcyt2, Atp6v0b, Gpam,
Poc1a, Pdp2, Pwwp3a, Eno2, Sc5d, Tyms, Cnnm2, Csnk1g2, Apobec1, Sergef, Niban1, RT1-N1, Sh3bp5l, Map1b, Lamtor1, Rdh11, Eepd1, Ldaf1, Lpcat1, Nhej1, Dpysl2, Hs1bp3, Fabp5, Tsx, Duoxa1,
Snx24, Irak3, Hsd17b7, Stx3, Dnajc18, Fbxl6, Fuca2, Dnase2b, Pdia5, Dhcr24, Gstp1, Stk10, Eif4ebp1, Steap3, LOC363306, Psat1, Pea15, Dhcr7, Sult1c2, Armcx1, Pi4k2a, Dynlt2b, Sqle, Sptlc2, Rgs10,
Rufy1, Prss23, Hexb, Grn, Fmo5, Pkdcc, Fdft1, Pcsk9, Bex3, Armcx3, Gyg1, Lpcat3, Bub1, Fads1, Zdhhc18, Ptgfrn, Snx8, Rell2, Cfd, Il1r2, Casp7, Gba1, Uap1l1, Rnf141, Cnppd1,
Fasn, Aldh18a1, Slc6a6, Dap, Prcp, Acsl3, Tlcd1, Sult1c2al1, Fam111a, Nqo1, Adh1c, G6pd, Plscr1, Ahsg, Lrrc45, Vegfb

Down-regulated or lower (334):
Aadac, Aass, Abca8a, Abcb11, Abcb1a, Abcb4, Abcc6, Abcg5, Acaa2, Acad10, Acad11, Acadm, Acadvl, Acat1, Acot1, Acot4, Acox1, Acox2, Acsm1, Acsm3, Acsm5, Acy3, Adgre1, Adgrg2, Adhfe1,
Adora2b, Adra1b, Adss1, Adtrp, Agmat, Agmo, Agxt, Akap12, Akr1c1, Akr1e2, Akr7a2, Aldh1a1, Aldob, Amigo1, Angptl3, Angptl4, Aox1, Apoa2, Apob, Apoc2, Apol9a, Apon, Aqp9, Arrdc4, Aspa,
Azgp1, Bbox1, Bbs2, Bhmt, Bhmt2, C4bpb, Ca14, Ca5a, Ca8, Cbs, Cd36, Cdc50b, Cemip, Ces1d, Cfh, Cldn1, Clec14a, Clic2, Cndp1, Coq8a, Cpt1a, Creld2, Crem, Crim1, Crip2,
Cxcl2, Cyp26a1, Cyp2a1, Cyp2a2, Cyp2b2, Cyp2b3, Cyp2c11, Cyp2c23, Cyp2d3, Cyp2d4, Cyp2e1, Cyp2f4, Cyp2j3, Cyp2j4, Cyp3a23-3a1, Cyp4a1, Cyp4a3, Cyp4f4, Cyp7a1, Cyp8b1, Dao, Dcxr, Ddah1, Decr1, Decr2,
Dhrs3, Dmgdh, Dnaja1, Dnajb1, Dnase1l3, Dnmbp, Dpyd, Dpys, Dtx3l, Dusp5, Ech1, Eci1, Eci2, Egr1, Ehhadh, Elovl2, Elovl3, Emcn, Enpp2, Ephx2, Esm1, Etfb, Ets1, F2r, F9,
Fabp1, Fabp12, Fabp4, Fabp7, Fbp1, Fbxo9, Fcgr2b, Fgf21, Fggy, Fmo1, Ftcd, Fxyd1, G0s2, G6pc1, Gadd45a, Gadd45g, Gamt, Gcdh, Gchfr, Gckr, Gda, Gfra3, Ggct, Gjb1, Gk,
Gls2, Glyat, Glyatl2, Gnmt, Gpd1, Gsta4, Gstm7, Gstt3, Gys2, HIST1H2BH, Haao, Hacl1, Hadh, Hal, Hao2, Hmgcs2, Hnrnph3, Hrg, Hsd17b2, Hsd17b4, Hsd17b6, Hsd3b5, Hsdl2, Hsp90b1, Hspa1a,
Hspa1b, Hspa4l, Hspa5, Hspb1, Hsph1, Hykk, Ier2, Ifih1, Igfbp7, Ildr2, Inhbb, Ireb2, Irf9, Isg15, Itpr1, Jun, Kdr, Klf10, Klhl25, Kynu, Lgals9, Abcc9, Kyat3, LOC100363441, LOC100363863,
LOC100365106, LOC103693493, LOC494529, LOC501038, LOC680687, Them7, Lox, Lrp1, Lyve1, Mafb, Maob, Masp2, Mdh1, Melk, Meox2, Ifgga2l1, Mgst3, Mid1, Miox, Mlc1, Mllt11, Mmp12, Mmp15, Mtarc1, Mttp,
Mx2, Ndrg2, Nnmt, Noct, Nr1i3, Oas1a, Omd, Otc, Palmd, Paqr9, Pbsn, Pc, Pcp4l1, Pdia4, Pdk1, Pdk4, Pecam1, Pecr, Pex11a, Phyh, Plaat3, Plcb1, Plin5, Plpp3, Pon3,
Pparg, Ppcs, Ppp1r3c, Pros1, Ptger3, Pxmp2, Pxmp4, Qdpr, Rapgef4, Reep3, Reep6, Resp18, C5h1orf210, C15h14orf119, Urah, RGD1309362, RGD1559600, C2h4orf46, Pdzph1, Cfhr4, Akr1c3l1, Rgn, Rida, Rig1, Rnd3,
Rprm, RT1-CE16, RT1-S3, RT1-T24-4, Rtp4, S1pr1, Sdr42e1, Sds, Sec14l2, Sec16b, Sec22b, Sel1l, Selenop, Serpind1, Shc4, Slc10a1, Slc13a5, Slc25a20, Slc25a25, Slc27a2, Slc27a5, Slc31a1, Slc37a4, Slc45a3, Slc4a4,
Slc6a12, SLCO1A2, Slco1b2, Smpdl3a, Sult1a1, Sult1b1, Sult1e1, Sult2a6, Tbc1d24, Tcf4, Tkfc, Tlcd4, Tm4sf4, Tmem39a, Tmsb10, Tpmt, Trhde, Trim2, Tspan7, Tspo, Ttc36, Tysnd1, Upb1, Usp18, Usp2,
Slc22a30, Vcam1, Vnn1, Vom2r45, Wfdc3, Xdh, Zfand2a, Zfp354a, Znf750
